Set: Isoprenaline-15 mg/kg in Saline-Rat-Heart-3d
Species: Rattus norvegicus
Database: Enrichr library DrugMatrix
Set type: genes differentially expressed in rat or human cells and tissues after a compound
Resource: https://ntp.niehs.nih.gov/drugmatrix/

Up-regulated or higher (291):
Pecr, Cxxc5, P4hb, Bach1, Copz1, Sars1, Slc25a4, Add3, Trio, Capn15, Ybx1, Scn4a, Csrp3, Plpp3, Lgals3, Ppargc1a, Aqp7, Gpnmb, Myo9b, Tnc, Glod5, Hip1, Enpp1, Snw1, Prkaa2,
Cd36, Mrpl45, Tor1aip1, Rock2, Cdc42, Map2k1, Sgcb, Baat, Mrpl18, Asxl1, Slc16a1, Stat3, Lmod2, Hnrnpa1, Ppp3ca, Myadml2, Sc5d, Ccdc80, Glul, Sertad2, Acsl1, Fhl1, Selenop, Qki, Pdp1,
Marcks, Efnb3, Vim, Bgn, Cpd, Ccnd2, Chst10, Cisd2, Cyp51, Rabl6, Bmpr2, Mrps5, Acadm, Cyp26b1, Hadhb, Abcc1, Nf1, Efr3a, Desi2, Map3k12, Dapk1, Rpsa, Pum1, Mxd4, Clic5,
Tmed9, Rcor1, Lamtor2, Kmt5a, Hmgn3, Tsn, Itgb1, Wdr37, Gja1, Kcna2, Rpl10a, Vamp5, Postn, Col14a1, Ube2g1, Psma6, Ttn, Mypn, Gda, Homer2, Ddx24, Lum, Timm23, Bzw2, Stt3b,
Arhgef12, Txnip, Camk2g, Stx7, Psma4, P4ha1, Dst, Klf9, Tmem50b, Ahdc1, Retsat, Casq2, Rxrg, Hspa5, Itgb1bp2, Rab12, Irf2bpl, Tpm4, Thbs4, Rab8b, Rrad, Ube2b, Foxa3, Usp2, Pola2,
Pcmtd1, Mmp2, Aifm1, Kcnk3, Scn7a, Nt5e, Creg1, Tmod1, RT1-DMb, Pdlim3, Secisbp2l, Synj2, Lrp6, Col5a1, Ak3, Pnpla2, Wbp1l, Slc2a4, Ubl3, Cblb, Slc4a4, Pcmtd2, Lypla2, Hspb6, Rpl39,
Inpp4b, Mrpl43, Tcp11l2, Ints13, Med1, Klf6, Ddx6, Apoe, Spp1, Srrm2, Galnt2, Tmem147, Hibadh, Cdc50a, Pcolce, Fyttd1, Cd47, Msi2, Txlnb, Faap24, Popdc2, Inhbe, Maf, Mef2a, Tmem263,
Cavin3, Col6a3, Pxmp4, Mtmr9, Rai14, Hrg, Vps51, Alcam, Dusp7, Clcn1, Nfib, Trappc5, Dcn, Plod2, Rgs5, Pfdn1, Pld2, Gpr21, Auh, Gpatch8, Tagln, Fitm2, Cipc, Gldc, Oxr1,
Tyrobp, Ccnt2, Tnf, Isg20l1, Klf7, Rnf166, Cpne3, Mgat3, Il6st, Gatad2a, Zdhhc20, Tsc22d4, Fbn1, Magt1, Hectd1, Nlgn2, Adora3, Mtdh, Rtn4, Tceal9, Ldb3, Pabir1, Sparc, Erg, Cavin1,
Pln, Atp2b1, Dusp2, Ctss, Anp32e, Hmga2, Abi1, Zbtb7a, Pgap6, Cdh13, Hspb7, Lamp2, Myl3, Depp1, Slc25a20, Cacna2d1, Mylk3, Mpp1, Eef1g, Cdk19, Msl2, Slc6a18, RT1-Da, Npm1, Pkd2,
Hccs, Clic2, S100a4, Ehd4, Actn2, Tcf4, Banf1, Etf1, Rps20, Nptxr, Cd63, Palm2akap2, Lyz2, Sert1, Ppp4r3a, Lgals1, Adipor2, Loxl2, Paics, Tacr1, Ptp4a3, Tob2, Cldnd1, Pdk4, Rhoa,
Bsg, Rpp14, Ivns1abp, Eif3a, Herpud1, Tpm2, Psmd4, Pdlim5, Lman1, Suclg1, Klhl41, Bzw1, Phlda1, Ppp1r3c, Anp32a, Pts

Down-regulated or lower (309):
Uqcrh, Akr1a1, Mmrn2, Ptgis, Hspa8, Hmgn1, Pnrc2, Btbd1, Slc12a7, Zfand6, Ndufaf8, Arap1, Fabp4, Ltbp4, Mlycd, Dusp3, Sox18, Kgd4, Eln, LOC100910973, Ptpn11, Armcx3, Slc38a2, Mrps25, Micos10,
Cpt1b, Psmb3, Bola3, Id3, Vegfa, Akt2, Psmd3, Churc1, Coq7, Cryab, Rbpms, Mrpl17, Cidea, Adprhl1, Timm10, Shank3, Ctbp1, Prph, Ndufv2, Chkb, Ndufb10, Pkdcc, Psmc4, Ppp1cb, Hprt1,
Ndufs7, Bola1, Ybx3, Laptm4b, Kmt2b, Clu, Lsm5, Pccb, Nr0b2, Mrpl16, Tubb4b, Clpp, Nnt, Cdv3l1, Use1, Spink8, Rpl10, Tns1, Asic3, Nudt4, Inpp5a, Myh9, Mrps23, Zeb1, Pgam1,
Inha, Nme2, C18h18orf32, Cavin2, Acaa2, Vdac2, Doc2g, Manf, Ndufs2, Nipsnap1, Rps8, Sptbn1, Tppp3, Mrpl11, Cox8b, Mfn2, Hhatl, Tpm1, Mat2b, Ostf1, Lhfpl6, Psma5, RGD1561181, Pde4dip, Rbm39,
Crat, Gstp1, Oxa1l, Atp5mf, Vdac3, Ldhb, Selenow, Hspe1, Hrc, Rps3a, Plpp7, Cox6a2, Mmp15, Rpl32, Gypc, Araf, Anxa5, Ndufb8, Chchd3, Adamtsl4, Lamb1, Immt, Trak1, Sumo3, Srsf11,
Mrps9, Hspb8, Jam2, Plxnd1, Cops4, Tsen15, Rbis, Kiaa1191, Rps10, Snrnp27, Scp2, Rack1, Rps19, Id1, Tmem38a, Man1c1, Acot13, Col4a1, S100a1, Cd74, Tle5, Rpl6, Acadl, Penk, Plk2,
C1h11orf58, Cox7b, Nedd8, Hcfc1r1, Gnb1, Maf1, Tuba1b, Cav1, Prdx2, Nudt3, Slc4a3, Rpl23, Cycs, Rps6, Tln1, Smim7, Fmc1, Ucp2, Tfrc, Dhrs7c, Fos, Sh3bgr, Tmem126a, Rps17, Pitpnb,
Tgoln2, Gclm, Hopx, Ndufa10l1, Acads, Atp5mc3, Ppa1, Ibsp, C1h19orf81, Ltap1, Rere, Ddc, Mcrip2, Serf2, C20h6orf136, Zfp36l1, Nisch, Dennd5a, Wdr13, Htra3, Tnfsf12, Rangrf, LOC685548, Prdx1, Mrps35,
Pth2r, Nap1l4, Ier2, Mdh1, Pacc1, Poglut3, Eif4a1, Polr2f, Phospho1, Ola1, Habp4, Arhgap21, Afg3l2, Serbp1, Hipk1, Mlip, Cops9, Timm21, Atp5po, Mrfap1, Btg2, Phldb1, Ankrd10, Sub1, Rps11,
Gpx3, Lamtor1, Sln, Mbd3, Acy1, Vegfb, Ubqln4, Tbca, Xirp1, Fblim1, Flna, Mybpc3, Akap17a, Arf5, Vps29, Scn1b, Coa5, Psmb4, Col5a3, Sod1, Tspan12, Zfp638, Cox18, Sparcl1, Apoo,
Guk1, Rpl29, Obscn, Ptgr2, Sdhb, Cuta, Tpt1, Ndufb7, Grpel1, Smad5, Raly, Tagln2, Rps15, Dennd2b, Akt1, Snx3, Mif, Strn4, Calm3, Cox7a2l, Coq10a, Tmem14c, Mrps16, Alas1, Fitm1,
Shmt2, Plec, Ugp2, Calm2, Hfe, Mpc1, Csrp1, Slc25a3, Dnajc15, Slain2, Smpd1, Tspan3, Lamp1, Nek7, Pkig, Myadm, Trap1, Mdh2, Kat2b, Stmn1, Dek, Sar1b, Luc7l2, Sorbs1, Ehd2,
Ndufb5, Samm50, Acat1, Atp5f1a, Ndufa5, Macrod1, Plcg1, Acta1, Ldhal1
